BRD-K93578426_-666_MCF7_6.0_h_10.0_um
Homo sapiens, Harmonizome dataset LINCS L1000 CMAP Signatures of Differentially Expressed Genes for Small Molecules

Set type: small molecule perturbation
Association: gene-small molecule associations by differential expression of gene following small molecule perturbation
Measurement: gene expression by L1000 assay

Increased expression (38):
1060P11.3, ACKR3, ANXA4, ARHGEF2, CARS1, CEACAM6, CEMIP, CRABP2, DDIT4, DUOX2, EYA1, F2RL1, FAM13A, FCGBP, GLRX, GPX2, GSDME, HBB, HK2, HMOX1, IER3, ITM2C, LMO3, LXN, LYZ,
OLFM4, PCP4, PTGIS, SEL1L3, SELENBP1, SERPINA1, SLC16A4, SOCS1, SOX9, SPON2, SYT1, TGFBI, TRIB3

Decreased expression (18):
ANKRD10, APOD, ATF5, BASP1, CA2, CCNE2, DDX3Y, ITM2A, KCTD12, KIF14, KMT5B, NFIB, PDGFA, PPIF, RDX, SAC3D1, SLPI, TENT5A
